AE-28-WC14_0.1uM
Homo sapiens, Harmonizome dataset NIBR DRUG-seq U2OS MoA Box Gene Expression Profiles

Dose=0.1uM, Trichlorfon, Butyrylcholinesterase Inhibitors targeting BCHE (Novartis, 5853)

Link: https://pubchem.ncbi.nlm.nih.gov/compound/5853
Set type: drug perturbation
Association: gene-drug perturbation associations by differential expression of gene following drug perturbation
Measurement: gene expression by RNA-seq

Decreased expression (5):
- PINX1 (PIN2 (TERF1) interacting telomerase inhibitor 1)
- PDLIM2 (PDZ and LIM domain 2)
- SLC25A10 (solute carrier family 25 member 10)
- GPATCH3 (G-patch domain containing 3)
- CTNNAL1 (catenin alpha like 1)
